# CPC012 A375 6H-1483-0018-10.0

Organism: Homo sapiens
Source: Enrichr library LINCS L1000 Chem Pert
Set type: genes differentially expressed after treatment with a drug or compound
Resource: https://clue.io/

Up-regulated or higher (108):
- AASS (aminoadipate-semialdehyde synthase)
- ABCA4 (ATP binding cassette subfamily A member 4)
- ABCD3 (ATP binding cassette subfamily D member 3)
- ADH5 (alcohol dehydrogenase 5 (class III), chi polypeptide)
- ADSL (adenylosuccinate lyase)
- AK2 (adenylate kinase 2)
- AMZ2 (archaelysin family metallopeptidase 2)
- ANK1 (ankyrin 1)
- APBA1 (amyloid beta precursor protein binding family A member 1)
- APOA1 (apolipoprotein A1)
- APOE (apolipoprotein E)
- ARHGAP19 (Rho GTPase activating protein 19)
- ARHGAP22 (Rho GTPase activating protein 22)
- ARHGAP33 (Rho GTPase activating protein 33)
- ARHGAP35 (Rho GTPase activating protein 35)
- ARHGEF3 (Rho guanine nucleotide exchange factor 3)
- ARID5B (AT-rich interaction domain 5B)
- ATOSB (atos homolog B)
- ATXN10 (ataxin 10)
- BIRC2 (baculoviral IAP repeat containing 2)
- BIRC5 (baculoviral IAP repeat containing 5)
- BTF3P11 (basic transcription factor 3 pseudogene 11)
- CACNG4 (calcium voltage-gated channel auxiliary subunit gamma 4)
- CACNG5 (calcium voltage-gated channel auxiliary subunit gamma 5)
- CARMIL1 (capping protein regulator and myosin 1 linker 1)
- CASP1 (caspase 1)
- CCKAR (cholecystokinin A receptor)
- CCND1 (cyclin D1)
- CLDN7 (claudin 7)
- CNMD (chondromodulin)
- CPD (carboxypeptidase D)
- CRBN (cereblon)
- CRY2 (cryptochrome circadian regulator 2)
- CST6 (cystatin E/M)
- CYP2E1 (cytochrome P450 family 2 subfamily E member 1)
- DCAF11 (DDB1 and CUL4 associated factor 11)
- DGCR11 (DiGeorge syndrome critical region gene 11)
- DICER1 (dicer 1, ribonuclease III)
- DMWD (DM1 locus, WD repeat containing)
- DTL (denticleless E3 ubiquitin protein ligase adapter)
- DUSP5 (dual specificity phosphatase 5)
- DYNC1LI2 (dynein cytoplasmic 1 light intermediate chain 2)
- EMC7 (ER membrane protein complex subunit 7)
- EN1 (engrailed homeobox 1)
- ENDOU (endonuclease, poly(U) specific)
- EPHA3 (EPH receptor A3)
- EPOR (erythropoietin receptor)
- ERG (ETS transcription factor ERG)
- FAIM (Fas apoptotic inhibitory molecule)
- FLJ42627 (uncharacterized LOC645644)
- FOXC2 (forkhead box C2)
- FZD3 (frizzled class receptor 3)
- GHR (growth hormone receptor)
- GPR22 (G protein-coupled receptor 22)
- GRN (granulin precursor)
- GTF2H2B (general transcription factor IIH subunit 2B (pseudogene))
- GTF2H3 (general transcription factor IIH subunit 3)
- HAVCR1 (hepatitis A virus cellular receptor 1)
- HLF (HLF transcription factor, PAR bZIP family member)
- HNF4G (hepatocyte nuclear factor 4 gamma)
- HNRNPM (heterogeneous nuclear ribonucleoprotein M)
- HOMER2 (homer scaffold protein 2)
- HSP90B1 (heat shock protein 90 beta family member 1)
- IBTK (inhibitor of Bruton tyrosine kinase)
- IFNGR1 (interferon gamma receptor 1)
- IGHM (immunoglobulin heavy constant mu)
- IGLV6-57 (immunoglobulin lambda variable 6-57)
- ISYNA1 (inositol-3-phosphate synthase 1)
- ITM2B (integral membrane protein 2B)
- KCND3 (potassium voltage-gated channel subfamily D member 3)
- KCNJ12 (potassium inwardly rectifying channel subfamily J member 12)
- KCNJ3 (potassium inwardly rectifying channel subfamily J member 3)
- KIRREL1 (kirre like nephrin family adhesion molecule 1)
- KNL1 (kinetochore scaffold 1)
- LAP3 (leucine aminopeptidase 3)
- MAPRE3 (microtubule associated protein RP/EB family member 3)
- MELK (maternal embryonic leucine zipper kinase)
- NCR3 (natural cytotoxicity triggering receptor 3)
- NOTCH1 (notch receptor 1)
- NPR2 (natriuretic peptide receptor 2)
- NPR3 (natriuretic peptide receptor 3)
- PAX4 (paired box 4)
- PAX8 (paired box 8)
- PHGDH (phosphoglycerate dehydrogenase)
- PHKB (phosphorylase kinase regulatory subunit beta)
- PLCE1 (phospholipase C epsilon 1)
- PPAN (peter pan homolog)
- PSMB5 (proteasome 20S subunit beta 5)
- PTK2B (protein tyrosine kinase 2 beta)
- PTPN21 (protein tyrosine phosphatase non-receptor type 21)
- PTPRC (protein tyrosine phosphatase receptor type C)
- RNGTT (RNA guanylyltransferase and 5'-phosphatase)
- SHTN1 (shootin 1)
- SIRT3 (sirtuin 3)
- SMC1A (structural maintenance of chromosomes 1A)
- SORBS3 (sorbin and SH3 domain containing 3)
- SYTL2 (synaptotagmin like 2)
- TANK (TRAF family member associated NFKB activator)
- TCP10L3 (t-complex 10 like 3 (pseudogene))
- TLCD3A (TLC domain containing 3A)
- TM4SF1 (transmembrane 4 L six family member 1)
- TRPM3 (transient receptor potential cation channel subfamily M member 3)
- UBAP2L (ubiquitin associated protein 2 like)
- UTP14A (UTP14A small subunit processome component)
- UTP25 (UTP25 small subunit processome component)
- WASHC3 (WASH complex subunit 3)
- ZNF586 (zinc finger protein 586)
- ZNF768 (zinc finger protein 768)

Down-regulated or lower (48):
- RXYLT1 (ribitol xylosyltransferase 1)
- IPO13 (importin 13)
- BABAM2 (BRISC and BRCA1 A complex member 2)
- ASIC2 (acid sensing ion channel subunit 2)
- STAT5B (signal transducer and activator of transcription 5B)
- EGFR (epidermal growth factor receptor)
- TIMM17B (translocase of inner mitochondrial membrane 17B)
- FIRRM (FIGNL1 interacting regulator of recombination and mitosis)
- GYG2 (glycogenin 2)
- CDR1 (cerebellar degeneration related 1)
- ASS1 (argininosuccinate synthase 1)
- CCL5 (C-C motif chemokine ligand 5)
- DAXX (death domain associated protein)
- DHRS9 (dehydrogenase/reductase 9)
- GZMB (granzyme B)
- INPP1 (inositol polyphosphate-1-phosphatase)
- PARP1 (poly(ADP-ribose) polymerase 1)
- BLVRA (biliverdin reductase A)
- BCAT1 (branched chain amino acid transaminase 1)
- ACAT1 (acetyl-CoA acetyltransferase 1)
- PTPN1 (protein tyrosine phosphatase non-receptor type 1)
- SKIC2 (SKI2 subunit of superkiller complex)
- CDC14B (cell division cycle 14B)
- RPN1 (ribophorin I)
- ACTB (actin beta)
- ATP6V1D (ATPase H+ transporting V1 subunit D)
- POP4 (POP4 ribonuclease P/MRP subunit)
- AMDHD2 (amidohydrolase domain containing 2)
- CLN3 (CLN3 lysosomal/endosomal transmembrane protein, battenin)
- CCL18 (C-C motif chemokine ligand 18)
- ACSBG1 (acyl-CoA synthetase bubblegum family member 1)
- ABCG1 (ATP binding cassette subfamily G member 1)
- ALX3 (ALX homeobox 3)
- ARMH3 (armadillo like helical domain containing 3)
- HCN2 (hyperpolarization activated cyclic nucleotide gated potassium and sodium channel 2)
- RAC2 (Rac family small GTPase 2)
- NPRL2 (NPR2 like, GATOR1 complex subunit)
- DNAH3 (dynein axonemal heavy chain 3)
- APOC2 (apolipoprotein C2)
- CCDC28A (coiled-coil domain containing 28A)
- CAPNS1 (calpain small subunit 1)
- APPBP2 (amyloid beta precursor protein binding protein 2)
- COPB2 (coat protein complex I subunit beta 2)
- GP2 (glycoprotein 2)
- DPP6 (dipeptidyl peptidase like 6)
- CYP1A1 (cytochrome P450 family 1 subfamily A member 1)
- FOXA2 (forkhead box A2)
- GGA1 (golgi associated, gamma adaptin ear containing, ARF binding protein 1)
